Erdafitinib _HS-578T
Homo sapiens, Harmonizome dataset Tahoe Therapeutics Tahoe 100M Perturbation Atlas

Erdafitinib perturbation in HS-578T cell line (Tahoe Therapeutics)

Set type: drug perturbation
Association: gene-drug perturbation associations by differential expression of gene following drug perturbation
Measurement: gene expression by RNA-seq

Increased expression (100):
COL6A3 NDRG1 PLOD2 CD44 LDHA HSP90B1 ENO1 CALR MYH9 ASPH GBE1 MT2A EGFR CDH13 EEF2 NKAIN3 HSPA9 EXT1 AGAP1 TGFBI VEGFA PDIA6 DST SPOCK1 JARID2
NAV1 DCBLD2 HSP90AA1 EGR1 DPYSL2 LIMS1 HSP90AB1 VCAN B2M ATXN1 ZBTB38 HDAC9 RPS19 RND3 RPS8 STAT1 GPC6 IFI6 HNRNPA1 NFE2L1 ASAP1 ALCAM GOLGB1 CTSB IL6ST
ST3GAL1 HIPK2 ITGA2 IGFBP7 PPP1R15A CALD1 SAMD9 MBNL1 F3 RPL7 ATP2B1 KTN1 ANO6 INHBA MICAL2 DOCK7 PGK1 CRYBG3 PSD3 LRRFIP1 CLTC VIM PDIA3 PLCB1 SFTPA2
RPL23 HSPA8 WWTR1 USP9X TMSB10 SQSTM1 ECE1 ANXA1 DYNC1H1 NLRP1 MSN RPS17 SRRM2 GFPT2 IPO7 RPS12 MACF1 GLIS3 RPL30 BTBD9 MAGI2 NPM1 FNDC3B ARRDC3 ISG15

Decreased expression (100):
- HSPA5 (heat shock protein family A (Hsp70) member 5)
- COL1A1 (collagen type I alpha 1 chain)
- IGFBP3 (insulin like growth factor binding protein 3)
- FN1 (fibronectin 1)
- ATP13A3 (ATPase 13A3)
- TRIO (trio Rho guanine nucleotide exchange factor)
- SPARC (secreted protein acidic and cysteine rich)
- PABPC1 (poly(A) binding protein cytoplasmic 1)
- IER3 (immediate early response 3)
- ZFAND3 (zinc finger AN1-type containing 3)
- NAMPT (nicotinamide phosphoribosyltransferase)
- PTMA (prothymosin alpha)
- CXCL8 (C-X-C motif chemokine ligand 8)
- SPAG9 (sperm associated antigen 9)
- ERO1A (endoplasmic reticulum oxidoreductase 1 alpha)
- ZNF292 (zinc finger protein 292)
- USP3 (ubiquitin specific peptidase 3)
- QKI (QKI, KH domain containing RNA binding)
- RASA2 (RAS p21 protein activator 2)
- ANKRD11 (ankyrin repeat domain 11)
- COL1A2 (collagen type I alpha 2 chain)
- SQLE (squalene epoxidase)
- ICAM1 (intercellular adhesion molecule 1)
- RHEB (Ras homolog, mTORC1 binding)
- FXR1 (FMR1 autosomal homolog 1)
- SETD5 (SET domain containing 5)
- TPM4 (tropomyosin 4)
- KMT2E (lysine methyltransferase 2E (inactive))
- RAD21 (RAD21 cohesin complex component)
- ANXA2 (annexin A2)
- PRRC1 (proline rich coiled-coil 1)
- POSTN (periostin)
- ACSL3 (acyl-CoA synthetase long chain family member 3)
- GAPDH (glyceraldehyde-3-phosphate dehydrogenase)
- LMAN1 (lectin, mannose binding 1)
- YWHAQ (tyrosine 3-monooxygenase/tryptophan 5-monooxygenase activation protein theta)
- RBPJ (recombination signal binding protein for immunoglobulin kappa J region)
- WSB1 (WD repeat and SOCS box containing 1)
- P4HA2 (prolyl 4-hydroxylase subunit alpha 2)
- TM4SF1 (transmembrane 4 L six family member 1)
- TIMP3 (TIMP metallopeptidase inhibitor 3)
- MAP4 (microtubule associated protein 4)
- RBM39 (RNA binding motif protein 39)
- UBR5 (ubiquitin protein ligase E3 component n-recognin 5)
- PTP4A2 (protein tyrosine phosphatase 4A2)
- CAVIN1 (caveolae associated protein 1)
- RYK (receptor like tyrosine kinase)
- RERE (arginine-glutamic acid dipeptide repeats)
- FOXJ3 (forkhead box J3)
- BZW1 (basic leucine zipper and W2 domains 1)
- ELF2 (E74 like ETS transcription factor 2)
- TMEM263 (transmembrane protein 263)
- SRGN (serglycin)
- WASF2 (WASP family member 2)
- GNAS (GNAS complex locus)
- GNB1 (G protein subunit beta 1)
- HYCC1 (hyccin PI4KA lipid kinase complex subunit 1)
- MKLN1 (muskelin 1)
- TSC22D2 (TSC22 domain family member 2)
- OGA (O-GlcNAcase)
- RAB1A (RAB1A, member RAS oncogene family)
- NPEPPS (aminopeptidase puromycin sensitive)
- PXDN (peroxidasin)
- WAC (WW domain containing adaptor with coiled-coil)
- RICTOR (RPTOR independent companion of MTOR complex 2)
- RLF (RLF zinc finger)
- VAPA (VAMP associated protein A)
- KMT2A (lysine methyltransferase 2A)
- MT1X (metallothionein 1X)
- RTN4 (reticulon 4)
- GRID1 (glutamate ionotropic receptor delta type subunit 1)
- CAMTA1 (calmodulin binding transcription activator 1)
- OSBPL9 (oxysterol binding protein like 9)
- EPS8 (EGFR pathway substrate 8, signaling adaptor)
- AHNAK (AHNAK nucleoprotein)
- SLC25A37 (solute carrier family 25 member 37)
- TFG (trafficking from ER to golgi regulator)
- NDFIP1 (Nedd4 family interacting protein 1)
- MARK3 (microtubule affinity regulating kinase 3)
- BHLHE40 (basic helix-loop-helix family member e40)
- MED13L (mediator complex subunit 13L)
- SRSF11 (serine and arginine rich splicing factor 11)
- LOXL2 (lysyl oxidase like 2)
- SERPINE1 (serpin family E member 1)
- THY1 (Thy-1 cell surface antigen)
- RAB8B (RAB8B, member RAS oncogene family)
- WTAP (WT1 associated protein)
- HP1BP3 (heterochromatin protein 1 binding protein 3)
- GRB10 (growth factor receptor bound protein 10)
- AFAP1 (actin filament associated protein 1)
- FNBP1L (formin binding protein 1 like)
- ANKRD10 (ankyrin repeat domain 10)
- HMGB2 (high mobility group box 2)
- COPB2 (coat protein complex I subunit beta 2)
- TMEM158 (transmembrane protein 158)
- PTPRJ (protein tyrosine phosphatase receptor type J)
- RNF168 (ring finger protein 168)
- ECT2 (epithelial cell transforming 2)
- MLLT10 (MLLT10 histone lysine methyltransferase DOT1L cofactor)
- KDM5B (lysine demethylase 5B)
